Organism: Mus musculus
Source: Enrichr library RNAseq Automatic GEO Signatures Mouse
Set type: genes differentially expressed between conditions of a GEO RNA-seq study

Up-regulated or higher (250):
Plxnb2, Slc45a4, Gm2897, Gm12671, Ckap4, Ncan, Arl4a, Dennd3, Nt5dc2, Ltbp4, Smoc1, Lingo1, Ror2, Lrp3, Cd276, Tmem35a, Gpr153, Cadm3, Gpc6, Mex3a, Bex2, Spry4, Septin6, Macroh2a2, Lhfpl3,
Zkscan17, Olfm2, Cspg5, Tspan4, Amz1, Gsx1, Tspan13, Vxn, Smad3, Grb10, Ccnd3, Tmem132e, Acss1, Tmem132d, Sox6, Tnfrsf19, Tmem108, Ccnd1, Slc39a10, Fam174b, Pth1r, Pcgf2, Reep1, Ednrb, Cacng4,
Hap1, Mgat5b, Brinp3, Moxd1, Ddah1, Rtn1, Enc1, Slc35f1, Cspg4, Igfbp3, Fabp7, Pxdc1, Slc29a4, Acan, Fam110b, Podxl2, Sh3bp4, Timp4, Kif18b, Cxadr, Col11a1, Tmem164, Nxph1, Cdo1, B3gnt5,
Homer2, Zfp385a, Asph, Tmem121b, Nat8l, Gm10359, Lmo4, Prkar1b, Stx1b, Stom, Entpd6, C1qtnf6, Ptgfrn, Cdh13, Chst10, Mtap, Aldh18a1, Pianp, Ca8, Lrp1, Nell2, Susd4, Tubb2b, Cntn6, Pnma3,
Abcc4, Dctd, Igsf21, Ckap2, Chst11, Trim67, Gabrg1, Gap43, Sema5b, Ntn1, Midn, Dusp26, Tub, Gpr162, Spon1, Serpine2, Rcn1, Timp3, Tmem44, Farp1, Pals2, Bmp4, Dipk1b, Etv4, Neu4,
Dchs1, Pdgfra, Emid1, Nr4a1, Gng2, Septin5, Pnlip, Ephb3, Afap1l2, Syt16, Fndc4, Eln, Tril, Ppp1r14c, Tmem255b, St8sia1, Clic1, Bhlhb9, Ppp2r2b, Slc7a5, Nxn, Matn4, Rlbp1, Lrrc55, Ccnb1,
Rnf144b, Dapk1, Ptprj, Pid1, Smo, Plppr1, Vcam1, Chrna4, Cys1, Ppp1r18, Nectin2, Csgalnact1, Gpm6a, Klhl23, Pou6f1, Vim, Dll3, Sox21, Tmem145, Ppp1r14b, Snx25, Mro, Trib2, Dpp6, Gp1bb,
Megf11, Kcnip3, Pard6g, Tacc2, Cbln2, Gabrb3, Fchsd2, Sdc3, Il17rd, D430019H16Rik, Glis1, Asic1, Mcm6, Nrcam, Zfp36l1, Pcdhgc3, Fxyd6, Tagln2, Wdr6, Tnfrsf1a, Nsg2, Rara, Ccna2, Slc38a1, Slc1a4,
Ptk7, Slc29a1, Adcy3, Nrep, Sapcd2, Agap2, B4galnt4, Sez6, Zfp36l2, Obsl1, Tmem176b, Ramp2, Chsy1, Brinp2, Fnbp1l, Cav1, Trp53i11, F2r, Tbkbp1, Shisa9, Atp1a3, Acsl5, Traf4, Crmp1, Pak4,
Anxa6, Gjd2, Clstn3, St6gal2, Npas1, Adcyap1r1, Zdhhc22, Lmnb1, Col3a1, Ptpru, C1ql1, Hapln3, Myt1, Necab2, Ptprt, Dbn1, Prkar2b, Ptprz1, Vash2, Plxnc1, Sox2, Plpp4, Igfbp4, Dpysl3, Iglon5

Down-regulated or lower (250):
Hdac11, Spock3, Klhl2, Dnajc6, Tmem63a, Pxmp4, Cyp2j12, Fads6, Sema7a, Fez1, Gm13841, Cntn2, Rftn1, Enpp2, Apod, Prickle2, Kcnk13, Gm7809, Vps37c, Bmf, Sort1, Hmox2, Ano4, Grm3, Wnt3,
Dapk2, Plin3, Cers2, BC034090, Fah, Ptpdc1, Edil3, Ttyh2, Sh3tc2, Nrbp2, Synj2, Slc45a3, Septin4, Cntfr, Plat, Pigq, Mpp2, Retreg1, Peds1, Bin1, Mapk8ip1, Prr18, Cryab, Hapln2, Pgbd5,
Hs3st1, B3galt5, Igsf8, Gpr155, Jup, Rcbtb1, Ndrg1, Ca2, Xrcc3, Pde8a, Rnf13, Tmem123, Enpp4, Cpd, Pdxk, Prrg1, Smco3, Wdfy1, Trim36, Stmn4, Ezh1, Snx33, Slc5a3, Zdhhc9, Adi1,
Tlcd4, Megf10, Abcg1, Rnf141, Tmem229a, Prrt1, Gm13394, Folh1, Opalin, Sp7, Smim1, Fgf1, Rps6ka5, Prkacb, Apln, Rhpn2, Man1a, Acss2, Fa2h, Klhl4, Sft2d2, Piga, Desi1, Plekhh1, Prob1,
Rffl, Tmeff1, Tppp3, Gm12663, Ldlr, Slain1, Larp6, Gpd1, Cd59a, S1pr5, Myo1d, Slc38a6, Ermn, Gpm6b, Slc25a27, Gnai1, Tmem117, Unc5b, Scd2, Phlpp1, Pex5l, Faim2, Sypl1, Cdh19, Plekha2,
AC109138.1, Dlk2, Slc25a45, Carns1, Pak1, Tesk2, Gpr37, Gm5900, D16Ertd472e, Fam177a2, Inpp5f, Atp8a1, Litaf, Entpd5, Nherf2, Adss1, Nkain2, St6gal1, Gm8730, Mid1ip1, Gpi-ps, Ankub1, Ank, Gclm, Tyro3,
Gsn, Nod1, Magt1, Tspan2, Efnb3, Slc12a2, Ldlrap1, H3c14, Sorl1, Pacsin3, Endod1, Gca, Gprc5b, Hepacam, Omg, Itpk1, Rab37, Gna12, Plcl1, Mbnl2, Mog, Pon2, Nkx6-2, Vwa5a, Lpar1,
Tmem151a, Hcn2, St6galnac3, Pls1, Mast3, Rcan2, Ugt8a, Gm9392, Erbb3, Nudt4, Fam171a1, H2ac19, Bmp2k, Nipa1, Plaat3, Itgb3, Kat2b, Adamtsl4, Shisa8, Aspa, Mtm1, Inpp5j, Cyp27a1, Eml2, Galnt6,
Itgb4, Gm16439, Plk3, Mal, Fcho1, Arsg, Sbf1, Bcl2l1, Gm8210, Rapgef5, Fgfr2, Anln, Spart, Lrrc1, Trf, Pla2g4a, Ldb3, Lipa, Sez6l2, Cds1, Pip4k2a, Cacna2d4, Slc4a2, Evi2a, Kctd3,
Atg4c, Kctd13, Sc5d, Lgi3, Adap1, Adipor2, Unc93b1, Dpy19l1, Mcam, Dnaja4, Prr5l, Ncf2, Plp1, Abca2, Noct, Slco3a1, St8sia5, Mtmr2, Srd5a1, Dnajb2, Inf2, Clic4, Ttll7, Hmgcs1, Selenop

Gene list: Characterization Oligodendrocyte Lineage Rnaseq Development GSE66029 1
Study: GSE66029
